# LJP006 A375 24H-BMS-387032-10

Organism: Homo sapiens
Source: Enrichr library LINCS L1000 Chem Pert
Set type: genes differentially expressed after treatment with a drug or compound
Resource: https://clue.io/

Up-regulated or higher (168):
PECAM1, ALDH5A1, RARRES2, UCHL1, C3, H1-2, G0S2, CPVL, ATP2A3, PLCB3, STC1, PSPH, FBLN1, LAMP2, MCUR1, EGFL6, PLVAP, HLA-E, CYB5R1, CCL19, CD2, GUSBP3, SERPINA5, CILP, PPP1R1A,
NUCB1, LOX, OVGP1, LDB2, ADH1B, CFH, GM2A, MAGEA3, SNCA, UCP2, SYT1, RBP4, SCD, SFRP4, GPNMB, P4HTM, ME1, CXCR4, NUPR1, EIF5A, FBLN5, RGS10, NTS, SERPINF1, IDH2,
ATP6V0B, JUN, CXCL9, CLEC10A, ASAH1, SMYD3, COL6A3, TTC3, KNG1, BCAP31, SCNN1A, FMO2, IL7R, MXRA5, EPHX1, ADAM12, HLA-DQA1, PALLD, IDO1, SNX10, FKBP14, ITM2A, CTSZ, TTC39A, RETREG1,
NBL1, HMGN5, COL6A1, CLGN, ETFA, ANXA3, PTPRC, SAT1, CTSS, GNS, MME, TNFAIP3, SPINT2, CTTN, TBC1D9B, TSPAN13, LYN, LAMP3, CXCL10, IL2RG, PRSS21, MMP1, VTCN1, HEXA, ATF3,
ISG15, LRRC17, TFPI2, KLF2, FGG, ATP2C1, EPCAM, SERPING1, GMPR, APOBEC3G, LYZ, NR4A1, PDE2A, CXCL12, MAGT1, RAC2, STAT1, PRKAR2B, CFB, DDOST, ADIRF, CCL8, XPNPEP1, EGR1, CAV1,
RGS1, GULP1, JAM2, FOSB, OXCT1, ATP1B3, GNB5, TMOD1, RAB11FIP1, DHCR24, PAPSS2, CSF2RB, MTARC2, GPX3, CLU, GADD45B, PLAGL1, FABP4, OGFOD3, FOS, TRBC1, ATP6AP1, NMU, RBP1, EPAS1,
PFKM, VAV3, ANPEP, CD48, DLD, CCL5, TSPAN7, HBE1, ADA2, CLIC2, SOX17, C7, FOLR1, CCN1, TMSB15A, SLPI, CFD, SLIT2

Down-regulated or lower (134):
ACBD3 AMD1 ARHGEF12 ARID4B ASPM ATP1B1 AURKA BAG5 BLCAP BTBD3 BTG1 CANT1 CCNA2 CCNG2 CDC42EP4 CDK7 CDKN1B CEBPB CEP350 CLTA CSNK1D CSTF1 DDIT4 DICER1 DNAJA1
DNAJB1 DNTTIP2 DUSP4 DUSP6 ENAH FASTKD5 FBL FBXO28 FCGBP FEM1B FOXJ3 FZD7 GPATCH8 HOXA5 HPGD HSPA8 IRS2 ISG20L2 IST1 JADE2 JMJD6 KANK1 KEAP1 KHDC4 KLHL9
KRT15 KRT6B LDLR MAPK6 MAT2A MED13 MED21 MELK METTL3 MRFAP1L1 MSH6 NAV2 NET1 NF1 NFIB NGDN NOC3L NOP16 NRIP1 PANK3 PCNA PDHX PDS5A PEG10 PIK3R4
PIP4K2B PLPP3 PNN PPP3CA PRP4K PRPF3 PSD3 PUM1 PUM2 PURA PYGB RAB4A RAPGEF2 RBM39 RBPJ RGS2 RIN2 RNMT RNPS1 RPL36AL RRS1 SEC24B SESN1 SETD5 SLC16A3
SLC30A1 SLC38A2 SLC5A3 SLK SMAD1 SMAD3 SPINK1 SPRY2 SYNJ2 SYNRG TBC1D4 TCF7L2 TFB2M TIPARP TLE1 TLR4 TM4SF1 TMX4 TNFRSF1A TOMM70 TRAPPC3 TUBB3 TUBB4B TXLNA UTP3
VCAN VEZF1 VGLL4 WDR82 WEE1 ZBED5 ZCCHC2 ZHX2 ZNF146
